CPC006 EFO27 6H-ym-155-0.31
Homo sapiens, Enrichr library LINCS L1000 Chem Pert

Set type: genes differentially expressed after treatment with a drug or compound
Resource: https://clue.io/

Up-regulated or higher (74):
- ABCD3 (ATP binding cassette subfamily D member 3)
- ACSBG1 (acyl-CoA synthetase bubblegum family member 1)
- ADRA1A (adrenoceptor alpha 1A)
- AGL (amylo-alpha-1,6-glucosidase and 4-alpha-glucanotransferase)
- APMAP (adipocyte plasma membrane associated protein)
- APOE (apolipoprotein E)
- APOOL (apolipoprotein O like)
- ARHGAP35 (Rho GTPase activating protein 35)
- ARID1A (AT-rich interaction domain 1A)
- ARID4A (AT-rich interaction domain 4A)
- ASAP3 (ArfGAP with SH3 domain, ankyrin repeat and PH domain 3)
- ATP2B1 (ATPase plasma membrane Ca2+ transporting 1)
- BCKDK (branched chain keto acid dehydrogenase kinase)
- BCL10 (BCL10 immune signaling adaptor)
- BNC2 (basonuclin zinc finger protein 2)
- BTBD3 (BTB domain containing 3)
- BTF3P11 (basic transcription factor 3 pseudogene 11)
- CAPZA2 (capping actin protein of muscle Z-line subunit alpha 2)
- CCDC81 (coiled-coil domain containing 81)
- CD44 (CD44 molecule (IN blood group))
- CDC14B (cell division cycle 14B)
- CGGBP1 (CGG triplet repeat binding protein 1)
- CLIP1 (CAP-Gly domain containing linker protein 1)
- CNOT6 (CCR4-NOT transcription complex subunit 6)
- CPNE6 (copine 6)
- CPOX (coproporphyrinogen oxidase)
- CYB561 (cytochrome b561)
- DCAF6 (DDB1 and CUL4 associated factor 6)
- DDB1 (damage specific DNA binding protein 1)
- DDX31 (DEAD-box helicase 31)
- DSN1 (DSN1 component of MIS12 kinetochore complex)
- EPHA3 (EPH receptor A3)
- FBXL12 (F-box and leucine rich repeat protein 12)
- GAS8-AS1 (GAS8 antisense RNA 1)
- GPR22 (G protein-coupled receptor 22)
- HDGFL3 (HDGF like 3)
- HEATR1 (HEAT repeat containing 1)
- HEMK1 (HemK methyltransferase 1, mitochondrial release factors N(5)-glutamine)
- HERC6 (HECT and RLD domain containing E3 ubiquitin protein ligase family member 6)
- HNF4G (hepatocyte nuclear factor 4 gamma)
- IPO7 (importin 7)
- ITGB3 (integrin subunit beta 3)
- KCNK15 (potassium two pore domain channel subfamily K member 15)
- KDM3A (lysine demethylase 3A)
- KDM5B (lysine demethylase 5B)
- KIF15 (kinesin family member 15)
- KIF22 (kinesin family member 22)
- LHX1 (LIM homeobox 1)
- LILRA6 (leukocyte immunoglobulin like receptor A6)
- LOC100507009
- NEU2 (neuraminidase 2)
- NPM1 (nucleophosmin 1)
- NR0B1 (nuclear receptor subfamily 0 group B member 1)
- NR0B2 (nuclear receptor subfamily 0 group B member 2)
- NR2F6 (nuclear receptor subfamily 2 group F member 6)
- PID1 (phosphotyrosine interaction domain containing 1)
- PMPCA (peptidase, mitochondrial processing subunit alpha)
- PRPF40A (pre-mRNA processing factor 40A)
- PSMB5 (proteasome 20S subunit beta 5)
- PTK2B (protein tyrosine kinase 2 beta)
- PTPRC (protein tyrosine phosphatase receptor type C)
- RAD50 (RAD50 double strand break repair protein)
- RENBP (renin binding protein)
- SEC63 (SEC63 protein translocation regulator)
- ST3GAL6 (ST3 beta-galactoside alpha-2,3-sialyltransferase 6)
- SYK (spleen associated tyrosine kinase)
- SYNGR3 (synaptogyrin 3)
- TBC1D1 (TBC1 domain family member 1)
- TMEM106C (transmembrane protein 106C)
- TMX1 (thioredoxin related transmembrane protein 1)
- UBE3C (ubiquitin protein ligase E3C)
- UCP3 (uncoupling protein 3)
- WASHC3 (WASH complex subunit 3)
- ZWILCH (zwilch kinetochore protein)

Down-regulated or lower (58):
DLK2, ECEL1, ATXN1, NGRN, ACKR2, DPP3, STK17A, BABAM2, PHGDH, EVA1B, KRT8P12, MTMR2, ATP2B2, RASGRF1, ERBB3, ZNF83, KCNK5, SYDE1, PMAIP1, MMP11, PTPN21, TIMM9, ZNF329, ZNF862, COL11A1,
MLN, PTPRJ, IGF2R, KCNMA1, ZNF324, SRC, CDC25B, FMO2, SMNDC1, ATXN7L1, PAX8, EGFR, GYS1, DAXX, PRKACA, KIAA0586, CTRL, CTDSP2, OXCT1, TMEM109, DDX4, HDGFL3, CHL1, GABRR2, ADRB3,
CDK10, TRPV6, ZNF821, PPP1R12B, CEP104, CAMK2B, CEBPB, ARL3
